TNFA
Organism: Homo sapiens
Source: CytoSig, expression response to cytokine treatment

Most responsive genes, best first:
- Up: TNFAIP3, NFKBIA, TNFAIP2, IRF1, NFKB2, NFKB1, DRAM1, TNIP1, SDC4, DDX58, IFNGR2, GBP2, RIPK2, IER3, G0S2, IFIT3, JUNB, MAFF, ETS1, HIVEP2, STAT5A, RNF19B, TICAM1, EDN1, EHD1, SQSTM1, IFNGR1, PANX1, PARP12, TNFAIP8, TAPBP, TNFRSF10B, IFNAR2, BIRC2, PNRC1, SERPINB8, BID, WTAP, PTGS2, NFKBIB, PPP1R15A, HIVEP1, NAMPT, HLA-F, B4GALT1, NOCT, IRF2, FOSL1, HBEGF, REL, NECAP2, UGCG, IRF7, BTG3, CLIC4, IL6ST, BTN2A2, NUP153, SLC12A7, CREB3, IFIT2, KLF6, DUSP5, ARNTL2, C3orf52, B4GALT5, RELA, TANK, ANKLE2, CD47, GRINA, ZNF267, TNIP2, SUSD6, IER5, PLA2G4C, TRIP10, RFX5, PSMB10, PML, CEBPD, CSF1, OTUD4, IFNAR1, SAT1, SLC25A37, DNAJB9, UXS1, DENND5A, SLC25A28, N4BP1, CASP7, TDRD7, RCAN1, RAP2C, PDCD5, FGD6, BTG2, PSEN1, DNAJA1, HMGCS1, LITAF, PRDM1, NMI, SQLE, TP53BP2, BAZ1A, SAV1, RAB9A, CD82, TNFAIP1, SLC11A2, CDKN2B, GTPBP2, FILIP1L, ZFP36, ECE1, UPP1, GABPB1, PPIF, DUSP10, KLF10, PTPN12, CD58, SPHK1, DUSP1, TFE3, ERAP2, TAPBPL, FTH1, JUN, LRP12, NFE2L2, EMP3, PIGA, ZNF140, CDK6, LYN, NRIP1, TAP2, SERPINE2, STX4, MT2A, ITGAV, NAB1, BPGM, ZBTB10, RAB8B, ALAS1, MMD, MUC1, ZFP36L1, B2M, PSMB8, MFHAS1, CANT1, TPST1, XBP1, GEM, CD44, HDGF, CCDC93, ADAM17, USP12, MAFG, MCL1, DAXX, JAK1, EFHD2, OGFRL1, ENTPD7, PTPN2, GADD45A, CKAP4, GPATCH2L, TUBB2A, QKI, INSIG1, CDKN1A, CHIC2, PHLDA2, NEDD4L, SMURF1, RHOG, PLSCR1, TAF4B, VEGFA, IFI6, PGM3, ADAR, COQ10B, VPS37C, DUSP3, CREB1, NCK1, G3BP1, FERMT2, TAB2, SOX4, QPCT, PIM1, SLC50A1, IRF9, PNRC2, KDM7A, ZMIZ2, WDR48, MYD88, IFIT5, NXT2, KLF3, YRDC, CASP4, A4GALT, FJX1, UEVLD, C1S, TRAFD1, BAK1, RNF24, DCP1A, TBK1, LHFPL2, PRMT1, ZNF24, TAGLN2, PLPP1, PRRC2C, TRIO, CSRNP2, TAF13, ILK, PPP3CC, TP53, SOCS3, ZBTB17, C6orf62, SDF2L1, PITPNB, CSTB, MTSS1, PTGER4, RANGAP1, PHLDA1, NUP58, ABL2, MED13, OGFR, FKBP2, CTSO, SRPK1, TYK2, WBP2, MANF, ANXA7
- Down: TXNIP, RGS2, JADE1, ALDH3A2, ABHD10, PSRC1, TCFL5, IMPA2, DLEU1, GSTA4, MYLIP, GPD1L, TOB1, HADH, SLC35A1, ZNF395, CTDSPL, SDHAF3, ERMP1, THAP11, POLG2, SOX12, SPATA7, CCDC51, LIAS, SLC16A5, MCM6, MAPKAPK5-AS1, ASB13, LPCAT4, TMEM80, OSGEPL1, SAC3D1, ZNF331, SSBP2, SSX2IP, GCNT1, AVPI1, PAN2, PARP16, FBXO9, LDLRAP1, UAP1L1, GPSM2, NDRG3, ANKMY2, MSH2, PEX2, PEX11A, PXMP4, RFXAP, RFC5, TBC1D4, ZKSCAN3, ENOSF1, TSEN2, PPCS, PSIP1, RITA1, FAM50B, ACAA2, SEPHS1, FAM216A, ADORA2B, PTPN13, ABHD6, ZHX3, ORAI3, IDH1, PRKACB, RMI1, LUC7L3, ASTE1, ZNF589, CDC7, MRPS34, SNX2, KCTD12, MCM3, PCMTD2, DPH5, HSDL2, EMP1, STX10, BOLA1, ABCB6, MPHOSPH9, GMPS, THYN1, HCFC1R1, ATP6V0E2, AP3M2, PTCD3, SLC20A1, ZNF174, RBM4B, SLC25A15, PECR, THNSL1, BDH2, ABHD4, TAF5, XPA, TRIM45, ECI2, C9orf40, DSN1, LRP5, ITGAE, NFATC3, MEGF9, TMEM187, PXMP2, PCYOX1, ADH5, TBC1D31, PTCD2, LRRC20, FAN1, MGST2, HIBCH, CAMK2G, PPL, CBR1, FAM13A, ACP6, ZCCHC24, RHOT1, TBC1D2, NISCH, HSD17B11, CUL4B, LTA4H, CRTAP, TM7SF3, ARHGEF9, CARD8, NMT2, TRAM2, CYBRD1, AKR7A2, PHKB, LETMD1, TEX2, METTL17, BACE1, MTRF1, TCEAL1, TRAPPC2L, PREPL, SCRN3, NFYB, TBC1D8, KANK2, RPA1, C2orf68, ICE2, PFKM, GNAQ, LMCD1, PCYOX1L, DCXR, MAP3K4, KNTC1, PCTP, ZNF185, WDHD1, IQSEC1, SETD6, TRMT13, ZNF302, CITED2, SCAP, ARMC7, NAA16, GGCT, LAPTM4B, SNRNP25, EHD3, BCKDHB, CIRBP, ZBTB18, PDHB, C2CD5, FAM8A1, KAT2B, RSAD1, ZFAND1, BBS10, CDKN2C, SMC2, PMM1, CDK5, MCM4, POLR1E, JAG2, ZMYM3, TUBA4A, UBAC1, BPTF, BHLHB9, ASF1A, HPCAL1, AMZ2, RXRA, GGA2, SMAD9, CEP57, ALDH7A1, UBR7, RPRD2, TDRD3, METTL5, ZSCAN31, SMAGP, HSF2, CENPQ, ATP7A, ADNP, CCP110, NDUFB6, NPRL2, PHKA2, CYP2R1, OXA1L, ABLIM1, ARL3, TOP2A, FLOT1, SLC35A5, MAGEF1, UPF3A, ZFYVE21, ABCD3, ANKRA2, MRFAP1L1, CPSF6, JRK, TUBG2, KAT6B, TCF12, AUH, UNG, PIK3C2B, DHFR